Organism: Homo sapiens
Source: Harmonizome dataset CM4AI KOLF21J CRISPRi Gene Perturbation Atlas
Set type: gene perturbation
Association: gene-gene perturbation associations by differential expression of gene A following perturbation of gene B
Measurement: gene expression by RNA-seq

Increased expression (224):
CFAP65, SI, SMIM35, KCNJ16, C3orf80, TWIST1, ITK, IRF4, FUT3, TNFSF10, PRRX1, SRL, SLC26A9, SLC6A2, HSPB9, S100A1, GPD1, TSPAN16, TPRX1, GJC2, PRSS55, ACOT12, PNLDC1, LILRB3, RNASE6,
PAX9, KCNJ9, KASH5, BTBD16, GJB1, FETUB, CA6, SLC25A45, RRAD, TOMM20L, CRYGN, NEU4, H4C14, HMX1, SPACA5, CLEC5A, C3orf22, THRSP, C11orf87, ABCA6, STEAP4, EPHB3, CCDC87, MYOM3, CCL3L3,
PKP1, TNNI2, CCDC42, SOAT2, TMEM119, FGFBP1, SAA4, C7orf57, INSRR, MIP, SYT15, GATA4, GBP3, PNLIPRP2, SMLR1, SLC2A5, SPATS1, SRPK3, CYC1, KHDC1L, TLR1, NPIPB9, RNF17, ENPP7, NR1H4,
UCN, IGFL3, DNASE1L3, CELA3A, RAB6D, HLF, SIX6, MSX2, MAL, STAM, FYB1, CAPN14, GRXCR1, SPDYE6, PDILT, ARX, SMCO3, GSDMC, WFDC9, GLT1D1, FAM177B, SPATA31H1, ODF1, MCCD1, VWA3B,
COMP, GOLGA6A, KCNN4, H4C15, CMTM5, KRT15, C8orf90, GFI1B, GP5, UGT2B15, C2orf66, ZFP92, C1QTNF9B, LOC124905976, OR5B2, CLEC1B, SERPINB3, GJB6, PPP1R27, BTG4, GOLGA8K, LOC107986837, NT5C1B, CHRNA2, CHRNA6,
ITGB6, OR1R1, SPMAP1, RBM24, GSTA2, DEFA6, KIF4B, GALNT15, SP100, EPX, CHRDL2, POTEF, GH1, CLCA1, CLCA4, BCL2A1, RHAG, OR10G4, OR14A2, PLA2G1B, PSD2, PRR15L, MC5R, RUFY4, RAB7B,
IL33, TEX36, PADI1, TGM4, NFE2, PRSS36, UNC13C, UPK1A, VWC2, TMED9, RALGAPB, CMC1, TBL2, SIM1, TIMM13, POC5, ENY2, APMAP, ZNF521, FAT2, PSRC1, GIGYF1, NAT2, TMEM229B, TLDC2,
PRDM16, AHCY, DNAJC3, RNASEK, SCYL1, CKB, EFNA1, TMEM82, AIFM2, NKAP, RPS25, RSU1, CCDC192, SQLE, FAM90A1, ARFGAP2, WHR1, UBE2D3, PHKG2, POLR1F, SNAP91, TIMM50, TRAPPC11, NTHL1, NAXE,
ASAP2, ASAP3, PPP1R16A, CCDC12, WDR76, CHST3, SLC25A13, CPNE8, PCGF2, ZC3H12A, LRSAM1, SHC2, CTSO, CFAP144, ADGRD1, KLK5, MTMR11, PLCL2, MSH5, KIF27, MRPL40, SWSAP1, TMEM243, ARPC5L

Decreased expression (102):
- IDUA (alpha-L-iduronidase)
- EBF4 (EBF transcription factor 4)
- TTLL9 (tubulin tyrosine ligase like 9)
- SLC26A7 (solute carrier family 26 member 7)
- KMT2E (lysine methyltransferase 2E (inactive))
- SLC5A12 (solute carrier family 5 member 12)
- NTRK2 (neurotrophic receptor tyrosine kinase 2)
- SCRT2 (scratch family transcriptional repressor 2)
- PCDHGB5 (protocadherin gamma subfamily B, 5)
- AMH (anti-Mullerian hormone)
- OR14A16 (olfactory receptor family 14 subfamily A member 16)
- INHBC (inhibin subunit beta C)
- CLCNKA (chloride voltage-gated channel Ka)
- TGM3 (transglutaminase 3)
- PPP1R3C (protein phosphatase 1 regulatory subunit 3C)
- PCDHGB3 (protocadherin gamma subfamily B, 3)
- ASCL2 (achaete-scute family bHLH transcription factor 2)
- GYS2 (glycogen synthase 2)
- TMEM121 (transmembrane protein 121)
- SAMD7 (sterile alpha motif domain containing 7)
- C20orf202 (chromosome 20 open reading frame 202)
- WNT4 (Wnt family member 4)
- WDR64 (WD repeat domain 64)
- ANKS4B (ankyrin repeat and sterile alpha motif domain containing 4B)
- TRPA1 (transient receptor potential cation channel subfamily A member 1)
- DRC5 (dynein regulatory complex subunit 5)
- SHC4 (SHC adaptor protein 4)
- BTNL9 (butyrophilin like 9)
- RNF113B (ring finger protein 113B)
- LTB (lymphotoxin beta)
- PTH (parathyroid hormone)
- C19orf81 (chromosome 19 open reading frame 81)
- PPEF1 (protein phosphatase with EF-hand domain 1)
- ZC3H7A (zinc finger CCCH-type containing 7A)
- ZMYM4 (zinc finger MYM-type containing 4)
- ACSM3 (acyl-CoA synthetase medium chain family member 3)
- MON2 (MON2 regulator of endosome-to-Golgi trafficking)
- SAT1 (spermidine/spermine N1-acetyltransferase 1)
- PDE1C (phosphodiesterase 1C)
- USP6 (ubiquitin specific peptidase 6)
- HEATR3 (HEAT repeat containing 3)
- SEMA4C (semaphorin 4C)
- SURF6 (surfeit 6)
- SLC5A10 (solute carrier family 5 member 10)
- CALN1 (calneuron 1)
- BEX5 (brain expressed X-linked 5)
- COL7A1 (collagen type VII alpha 1 chain)
- GPR146 (G protein-coupled receptor 146)
- CDC14A (cell division cycle 14A)
- GPR68 (G protein-coupled receptor 68)
- CDHR4 (cadherin related family member 4)
- NKD2 (NKD inhibitor of Wnt signaling pathway 2)
- LCK (LCK proto-oncogene, Src family tyrosine kinase)
- NIPSNAP1 (nipsnap homolog 1)
- GRIK5 (glutamate ionotropic receptor kainate type subunit 5)
- SF3B4 (splicing factor 3b subunit 4)
- ADPGK (ADP dependent glucokinase)
- TNKS (tankyrase)
- VPS13B (vacuolar protein sorting 13 homolog B)
- DOK1 (docking protein 1)
- ZNF578 (zinc finger protein 578)
- ZSCAN5A (zinc finger and SCAN domain containing 5A)
- IL17RE (interleukin 17 receptor E)
- CARMIL2 (capping protein regulator and myosin 1 linker 2)
- RGS16 (regulator of G protein signaling 16)
- DR1 (down-regulator of transcription 1)
- CFAP43 (cilia and flagella associated protein 43)
- TCF7L1 (transcription factor 7 like 1)
- ANGPTL4 (angiopoietin like 4)
- CUEDC1 (CUE domain containing 1)
- SPMAP2L (sperm microtubule associated protein 2 like)
- KIF3A (kinesin family member 3A)
- C8orf88 (chromosome 8 open reading frame 88)
- LARGE2 (LARGE xylosyl- and glucuronyltransferase 2)
- FOXB1 (forkhead box B1)
- LHX6 (LIM homeobox 6)
- CELF6 (CUGBP Elav-like family member 6)
- PPM1E (protein phosphatase, Mg2+/Mn2+ dependent 1E)
- GLRB (glycine receptor beta)
- NHLH1 (nescient helix-loop-helix 1)
- HECTD4 (HECT domain E3 ubiquitin protein ligase 4)
- UTP11 (UTP11 small subunit processome component)
- C1orf53 (chromosome 1 open reading frame 53)
- F10 (coagulation factor X)
- SYT12 (synaptotagmin 12)
- MMP14 (matrix metallopeptidase 14)
- UCHL3 (ubiquitin C-terminal hydrolase L3)
- SLC8A1 (solute carrier family 8 member A1)
- TRAPPC13 (trafficking protein particle complex subunit 13)
- MAPK1IP1L (mitogen-activated protein kinase 1 interacting protein 1 like)
- AFG1L (AFG1 like ATPase)
- PYGL (glycogen phosphorylase L)
- SCN11A (sodium voltage-gated channel alpha subunit 11)
- ATF2 (activating transcription factor 2)
- RASSF9 (Ras association domain family member 9)
- MINDY3 (MINDY lysine 48 deubiquitinase 3)
- TMLHE (trimethyllysine hydroxylase, epsilon)
- DPEP1 (dipeptidase 1)
- UBE2G2 (ubiquitin conjugating enzyme E2 G2)
- TSC1 (TSC complex subunit 1)
- CERK (ceramide kinase)
- PRPF8 (pre-mRNA processing factor 8)

Gene list: BATF2
basic leucine zipper transcription factor, ATF-like 2.  (NCBI Entrez Gene Database, 116071)
